Celecoxib-400 mg/kg in Corn Oil-Rat-Liver-5d
Rattus norvegicus, Enrichr library DrugMatrix

Set type: genes differentially expressed in rat or human cells and tissues after a compound
Resource: https://ntp.niehs.nih.gov/drugmatrix/

Up-regulated or higher (296):
Man1a1, Pabir1, Tmed2, Clta, Clu, Smpdl3a, Ubqln1, Ctss, Cfi, Gsr, Casp4, Ces1c, Plekhb1, Rcl1, Dynll1, Rnf130, Fabp7, Nr1h4, Txnip, Akr1c14, Ybx3, Reep6, Cyp51, Ccl6, Gmppa,
Fgb, Ces1e, Cfl1, Cd74, Fam237a, Krcc1, Upb1, Bcap31, HIAT1, Cxcl9, Litaf, C1qbp, Vdac2, Serpina10, Apoc1, Smim14, Ets2, Tyrobp, Selenop, Serpina3n, Bkgd, Cyp2c6, Isyna1, Atp5f1a, Pgam1,
Cd14, Ppp4r3a, Vtn, Slc38a3, Mrpl41, Ptpn11, Gsta2, Asns, Esd, Stap2, Cnn3, Serp1, Pecr, Cltc, Tmem135, Manf, Psma1, Serping1, Psmd4, Smpd1, Hibadh, Sorbs1, Gpnmb, Ube2l3, Hspa5,
Rdh7, Ddc, Isca2, Lgals8, Cdh17, Lcn2, P4hb, Enpp3, Tmem97, Psmd2, Nherf1, Cyp3a23-3a1, Sec22b, Rab38, C1h19orf12, Tprg1l, SULT1C1, Adora3, Ctsd, Nqo1, Snx3, Osgin1, Prph, Tnfsf12, Tmem254,
Prdx1, Pcsk7, Pnp, Psma5, S100a9, Atp5mc3, Aldh6a1, Glod5, Pcbp1, Ephx1, Ubl3, Tram1, Capn15, RT1-Da, Selenof, Mal2, C1s, Lbp, Slpi, Il1b, Acss2, Hprt1, Asgr1, Abcc3, Hp,
Hadhb, Hck, Slc22a18, Gstt3, Aif1, RGD1564906, Vps26a, Rapgef4, Slc3a2, Syvn1, Lamp1, Gabarap, Psmb7, Cd53, Vps51, Slc46a1, Popdc2, Zfp638, Pdcd6, C2, LOC100910973, Rnd2, Sdcbp, Stat3, Dnajc3,
C9, Manba, Emc3, Src, Pcolce, Fth1, UGT1A6, Hmga2, Rnaset2, Cyp3a9, Tacr1, Ugt2b15, RT1-DMb, Plac8, Sdf2l1, Maf, Dapk1, Btg2, Park7, Pnrc1, Akr1d1, Ccl22, Cd302, Srsf5, Ebp,
Cp, Gstm1, Itih4, Gjb1, Creld2, Clec4a3, G3bp2, Mgat3, Acaa2, RGD1309362, Cyp2a2, Sec11c, St3gal6, Pon2, Chst10, Cnp, Orm1, P2ry2, Nlgn2, Ctla2a, Usp18, Dusp2, Sert1, Tpsb2, Gphra,
Idi1, Cbs, Slc19a2, Rab5if, Rab11a, Enc1, Jak3, Gadd45a, Amacr, RGD1565157, Sc5d, Hrg, Icam1, Fkbp11, Nop10, Tmem205, Inhbe, Nptxr, Cebpd, Sod2, F10, Gda, Tgm2, Bsg, Dram2,
Hmgcs1, Pccb, Fgf2, Pdia4, Cyb5a, Psma6, Pgrmc1, Msmo1, Creg1, A2m, C1qb, Tmem150a, Dusp7, Copz1, C1qa, Pdia3, Plpp5, Cxcl1, Amfr, Fads1, Rnpc3, Rps8, Pmvk, Hsd3b7, C3,
C1qc, Chpt1, Tmt1a, C13h1orf115, Pgk1, Rpl29, Glyatl2, Tmem183a, Tmem248, Mmp2, Ndufb5, Serpina7, Ube2l6, Cyp2c11, Dhtkd1, Acox2, Nek6, Havcr1, Ninj1, C4bpa, Fkbp1a, Psma2, Slc25a10, Marchf6, Tmem176a,
CES5, Emc2, C4bpb, Akap4, LOC120102456, Alas1, Fmo5, Ndfip1, Gsap, Banf1, Hmox1, Scn4a, Usp5, Echs1, Eci3, Tmem134, Agt, Kcna2, Npc2, Pbld1, Map2k5

Down-regulated or lower (304):
Aadac Abcb11 Abcc6 Abi1 Acaa1b Acadl Acadm Acads Acly Acox1 Acsl1 Acsl4 Acta2 Acy1 Adh1c Adi1 Ahcy Akr7a3 Alb Alcam Aldh3a2 Ang Anxa1 Apcs Apoa1
Apoa2 Apoa5 Apoe As3mt Asgr2 Asic3 Aspg Tat Atp1b1 Atp5f1c Atp5mc1 Atp5mf Avpr1a Azgp1 Baat Bckdhb Bri3 Btf3 C17h6orf62-ps1 Ca3 Cavin3 Ccz1 Cdc50a Cdh1 Cdkn1a
Cdo1 Cdv3l1 Cebpa Cela1 Cfap20 Cideb Cisd1 Cisd3 Cldn3 Clpx Cmbl Col18a1 Comt Copb2 Cope Cops9 Cox5a Cox7b Crem Csad Csrp1 Cth Cycs Cyp17a1 Cyp1a2
Cyp2e1 Cyp2f4 Cyp3a18 Cyp4f6 Cyp7a1 Ddx1 Decr1 Dgat2 Diaph1 Dmgdh Uox Dpyd Eef1b2 Eef2 Ehhadh Eif2s1 Eif4a1 Ephx2 Ergic1 Ethe1 F5 Fabp1 Fads2 Fasn Fbp1
Fbxo9 Fem1b Fetub Fmo1 Fmo3 Ftcd G0s2 G6pc1 Gamt Gbe1 Gc Gck Gclm Ghdc Gls2 Gnmt Gsta3 Hacl1 Hal Hao2 Herpud1 Hmgn1 Hsd17b2 HSD3B Hspa8
Hspe1 Iah1 Ibsp Il6r Insig2 Itih3 Itpa Ivns1abp Jtb Katnbl1 Khk Kynu Lamp2 Ldha Ldhal1 Lipc LOC100125365 LOC120101643 LOC679725 LOC685548 Lrp1 Ltap1 Macrod1 Mat1a Mbl1
Mfn2 Mfsd2a Mgat4b Mgmt Mgst1 Mif Mpc1 Mrfap1 Mrps35 Mrps5 Msrb1 Mst1 Mtarc1 Mtarc2 Myo1b Ndufa3 Ndufa5 Ndufb8 Ndufs7 Ndufv2 Nfib Nipsnap1 Nit1 Nit2 Nme3
Nr0b2 Nr1i2 Nsdhl Nudt4 Olig1 Osbpl9 Otc Pah Papss2 Pck1 Pdia5 Pemt Pfkfb1 Pgap6 Phlda3 Pigr Pigu Pkdcc Pklr Pkp2 Plcg1 Pnpla2 Polg2 Pon1 Ppa1
Ppp1r3c Prdx4 Prelid1 Prg2 Prkd3 Prlr Prodh1 Prodh2 Psma4 Psmc2 Psmg1 Ptgr1 Pts Pttg1ip Pxmp2 Pxmp4 Rab29 Rarres2 Rbis Rdh16 Retsat RGD1561181 RGD1565889 Rpl10 Rpl10a
Rpl39 Rpl6 Rps10 Rps11 Rps15 Rps17 Rps19 Rps20 Rps6 Samm50 Sar1b Scarb1 Sdhb Sds Secisbp2l Selenow Sephs2 Serf2 Serpina3c Serpina3m Serpini2 Shmt2 Sigmar1 Slc10a1 Slc22a7
Slc25a25 Slc27a2 Slc2a2 Slc37a4 Slc38a2 Slc66a2 Slc6a13 Slco2b1 Smad5 Snw1 Sod1 Sparc Spp2 Srd5a1 Stac3 Stard10 Sult1a1 Sult1e1 Sult2a1 Sumo3 Tfrc Tgoln2 Tln2 Tm4sf4 Tmed7
Tmed9 Tmem14c Tmem223 Tmpo Tns1 Tpt1 Trir Tsc22d1 Tsku Tst Tubb4b Txn1 Ube2b Ubl4a Ugp2 Uqcrc2 Urod Use1 Usp3 Usp38 Vamp4 Vegfa Vkorc1 Wbp1l Wbp2
Wfdc2 Xpo7 Zfp354a Zfp36l1
